# Coumarin

Organism: Homo sapiens
Source: Enrichr library LINCS L1000 Chem Pert Consensus Sigs
Set type: genes differentially expressed after treatment with a drug or compound
Resource: https://maayanlab.cloud/sigcom-lincs/#/Download

Up-regulated or higher (243):
ABCC4, ACAT2, ACD, ACTA2, ACTG2, AK4, AKT1, AKT3, ALCAM, ALDH5A1, ALG8, AMIGO2, ANXA10, AP1S2, APOD, ARG1, ARHGDIA, ARMCX2, ATAD2, ATP7A, AUTS2, AZGP1, AZIN1, BCHE, BHMT,
BMPR1A, BNC2, BST2, CALCA, CAPN3, CBR3, CBX1, CCR7, CD1E, CD27, CD81, CD8A, CD99, CDK2AP1, CENPF, CLNS1A, CNN1, CNTNAP2, COL11A1, COL15A1, COL3A1, COL4A6, COL5A1, CRK, CTPS1,
CX3CR1, DCBLD2, DCT, DCXR, DDX3Y, DEGS1, DHFR, DHTKD1, DIP2C, DIPK1A, DMD, DNAJC22, DPYSL3, DSC1, DSP, E2F2, EDNRB, EGR2, EIF1AY, ENO3, ENPP1, EPHA3, ETNPPL, ETS1, FASN,
FAXDC2, FBN1, FBXO21, FLG, G0S2, GABBR1, GATA2, GATA6, GBP1, GCH1, GINS2, GMIP, GNA13, GPATCH8, GRB14, GREM1, GSPT2, GSTZ1, HACD1, HAL, HAT1, HEY1, HGH1, HMGN2, HNRNPA2B1,
HSD17B2, IFI16, IFIT1, IKBKE, INHBB, IRF4, ITM2A, ITPKB, IVNS1ABP, KANK2, KAT2B, KCNJ16, KCNN3, KDM5D, KIF14, KLK2, KMO, LDB3, LGALS3BP, LITAF, LRP8, LRRC15, LTF, MARCKS, MARCKSL1,
MATN2, MCCC2, MCM10, MCM2, MCM5, MEIS2, MIS18A, MKI67, MLANA, MOK, MPHOSPH8, MSRB2, MYBPC1, MYH10, MYLK, NACC2, NDUFS2, NELL2, NKX2-2, NKX3-1, NOP16, NR4A2, NUSAP1, NVL, OXTR,
PAK1, PBX1, PBX3, PCDH9, PCP4, PEA15, PEBP1, PECR, PFKP, PIP, PIP4K2A, PLCL1, PLEK2, PLN, PLOD2, PLP1, PLXDC1, PMEL, POLA2, POSTN, PPIF, PPOX, PPP1R1A, PRKCA, PSCA,
PTGER3, PTTG1, PUF60, PXMP2, RBM38, RDX, REEP1, RFNG, RPS4Y1, RRM1, RRP8, RUNX3, S100A7, SAMHD1, SCRN1, SCUBE2, SDS, SELPLG, SEMA3C, SEPHS1, SET, SH3BGRL, SH3TC1, SHTN1, SIDT1,
SLC14A1, SLC2A1, SLC39A6, SLC4A4, SNRPD1, SNRPE, SORBS1, SORD, SORL1, SOX11, SP110, SPARC, SRM, SRSF7, SSBP2, ST3GAL5, ST3GAL6, STEAP1, STK10, STUB1, SULF1, SYNGR3, TAGLN2, TAOK3, TCEAL2,
THBS2, TIMM9, TLR4, TNIK, TOE1, TSPYL5, TYR, TYRP1, UBE2E3, UBE2G2, VCAN, VEGFC, WAC, XPO7, YME1L1, ZBTB18, ZC3H13, ZCCHC24

Down-regulated or lower (246):
ABCC1, ACSL5, ADH5, ADIRF, AHR, AKAP12, AKR1C3, ALDH1A1, ANPEP, ANXA1, APBB2, APLP2, AQP3, ARHGEF3, ASNS, ASRGL1, ASS1, ATF3, ATF4, BAALC, BCAT1, BCL2L1, BMP2, C1QA, C1QB,
C1R, C1S, C2, C5AR1, CAPNS1, CCL18, CCNB2, CCNG2, CD14, CD163, CD55, CD69, CD9, CD93, CDH5, CEACAM5, CEACAM6, CEP70, CFI, CHI3L1, CLDN3, CLDN4, CLEC5A, CLU, CPM,
CST3, CSTA, CTSC, CTSZ, CXCL1, CXCL14, CXCL2, CXCL3, CXCL5, CXCL6, CXCL8, DDIT4, DEPP1, DLK1, DMXL2, DNAJB9, DNAJC12, DRC9, DSG3, DUSP5, ELF3, EMP1, EMX2, EPCAM, EPHX1,
ESR1, ETHE1, F3, FABP5, FAM171A1, FAM3C, FBN2, FCGBP, FCGR2A, FGF9, FKBP1B, FOLR1, G6PD, GABRP, GADD45A, GALNT1, GCNT3, GDF15, GLRX, GLUL, GNA15, GOLGA8H, GPNMB, GRIA2, GSAP,
GSTP1, HERPUD1, HLA-DQA1, HMGCS1, HMOX1, HS2ST1, HSPA2, HYOU1, ICAM2, ID1, IFI27, IFT57, IGFBP2, IL17RB, IL1R1, IL32, IRF6, KAZN, KRAS, KRT15, KRT19, LGALS3, LGR5, LIMS1, LYZ,
MAFB, MAOA, MARCO, MCOLN1, MDK, MECOM, MEOX2, MET, MGLL, MGP, MLF1, MMP7, MMP9, MS4A4A, MSLN, MSX1, MT1E, MT1M, MUC16, MUC4, MUC5B, MYO5C, MYO6, NEDD9, NETO2,
NEU1, NFATC3, NNMT, NPC2, NRCAM, NUPR1, OLFM4, PAPSS2, PCK2, PCSK1, PELI1, PIN1, PITX1, PLCB1, PLD3, PLS3, PLTP, PMM1, POLR2I, PPL, PPP2R5E, PROM1, PRR15L, PSAT1, PTCH1,
PTPRE, PTX3, QPCT, RASGRP1, RBBP8, RESF1, REXO2, RFK, RNASE1, RPS6KA2, RRBP1, RYR1, S100P, SAMSN1, SAT1, SATB2, SCGB1A1, SCGB2A1, SCNN1A, SCPEP1, SDC4, SERPINA1, SERPINB1, SERPINB2, SEZ6L2,
SFTPD, SGK1, SIK1, SLC30A1, SLC34A2, SLC38A6, SLC39A8, SLPI, SNCA, SOD2, SOX17, SPARCL1, SPRY1, SQSTM1, SSR3, SSR4, ST6GALNAC5, SYBU, TACSTD2, TCIM, TGIF1, TIPARP, TM4SF1, TPD52L2, TRH,
TSPAN13, TSPAN4, TSPAN7, TXNDC9, UNC13B, VAMP8, VAT1, VCAM1, VEGFA, VLDLR, VPS13C, VSIG4, VWF, WDR19, WFDC2, WIPI1, XBP1, XPOT, ZDHHC11, ZDHHC6, ZNF302
